# Benzethonium Chloride-30 mg/kg in Corn Oil-Rat-Heart-5d

Organism: Rattus norvegicus
Source: Enrichr library DrugMatrix
Set type: genes differentially expressed in rat or human cells and tissues after a compound
Resource: https://ntp.niehs.nih.gov/drugmatrix/

Up-regulated or higher (295):
Trnt1, Fundc1, Nek9, Postn, Ppif, Tarbp2, Ccl6, Trim63, Resf1, Jade1, Rpl23, Glul, Mrps5, Tagln2, Tmem176a, Zfp36, Bst1, Marchf6, Tnni3, Tgm2, Anxa1, Ldhb, Srsf11, Cpt1b, Hnrnpm,
Cic, Rps19, Rps6, Hmgn1, Fnbp4, Cpt2, Gstp1, Uqcrh, Coa5, Ivns1abp, Sele, Arl8b, Atp5mf, Aif1, Trim72, Ctla2a, Phlda1, Ptpn11, Prdx1, Fam120c, Acot13, Sik1, Atp2b1, Enc1, Gpc1,
Penk, Vwf, Pan3, Wsb2, Plac8, Zfp36l1, Apoo, Kcnk3, Isyna1, Csrp3, Vim, RGD1561181, Atp5f1d, Lmod2, Ttn, Spop, Hipk1, Spon1, Eif5, Oas1k, Gdi2, Ube2g2, Myh9, Myl3, S100a9,
Notch2, Rasa3, Laptm4b, Tyrobp, Ackr3, Dctn5, Sec31a, Popdc2, Prxl2b, Dusp11, Tcp11l2, Lgals3, Smad5, Tubb4b, Ldha, Rad23b, Pdk4, Junb, Cxcl1, Fhl1, Gja1, Atp6ap2, Ctss, Bag3, Mdh1,
Atp1b1, Dsp, Sorbs1, Tns1, Ak3, Tgoln2, Fam162a, Trak1, Med1, Arhgdib, Slc4a1ap, Hdac5, Khdc4, Rbm39, Herpud1, Sult1a1, Grk2, S100a4, Tmem43, Nedd4, Rbpms2, Ifrd1, Txnip, Scp2, Rps11,
Dlc1, Vegfa, Tob2, Cxcl12, Hspa8, Lrrfip2, Tep1, Ccng1, Osbpl9, Rpl32, Alox5ap, Cpeb4, Lyz2, Nfe2l1, Vezf1, Hspb6, Bcr, Tnks2, C1qb, Casq2, Reg3g, Cd63, Adgre5, Cdkn1a, Jun,
Stn1, Tcp1, Serf2, Fth1, Tspan12, Asb8, Cox6a2, Rela, Kmt2e, Gars1, Rps3a, Per1, Lsp1, Clic2, HIAT1, Htra3, Cd74, Obscn, Lyve1, Sumo3, Abra, Rack1, Dnaaf9, Clic5, Uba2,
Shisa5, Lrp1, Alas1, Pdlim3, Cd53, Chchd3, Fgl2, Sts, Lilrb4, Rgs2, Nexn, Cfl1, Selenop, Zfp36l2, Rnase4, Vsir, C2, Dcn, Dennd5a, Dab2ip, Emc10, Cggbp1, Ccdc47, Rere, Rufy1,
Glod5, Pnpla2, Atf3, Gfpt2, Poglut3, Slc16a1, Rab11fip5, Id1, Itga7, Prodh1, Fat1, Myh11, Cope, LOC685548, Ppfibp1, Tln1, Rbms2, Tmod1, Stat3, Rarres2, Adamts1, Esam, Wbp2, Ldhal1, Rpl10,
Gda, Gbe1, Stt3b, Mgp, Nisch, Hrc, Zfx, Hspa5, Hip1, Lamp1, Ap1s2, Fos, Alpk3, Aoc3, Btf3, Laptm5, Pcbp1, Psenen, C1qc, Ccdc80, Tfam, Uhrf2, Wbp1l, Cstb, Akr1a1,
LOC120101643, Scn7a, Gmfg, Il2rg, Agl, Lcn2, Mrps12, Rnf10, Ube2b, Immt, Depp1, Sptbn1, Rhot1, Hp, Mfn2, Egln1, Ppp1r3c, Cebpd, Fgf9, Serping1, LOC494529, Son, Ifngr1, C1s, Cd14,
Clu, Lrg1, Golga4, Myadm, Fxyd2, Btg2, Pdlim1, C1qa, Clp1, Rps8, Apoe, Klf4, Cryab, Rrad, Pole4, Emc3, Uqcrc2, Atp5f1a, Ddx6, Ece1

Down-regulated or lower (305):
Ldb3 Snn Ybx1 Rbbp7 Mmp15 Tubb5 Acadl Cep19 Eln Phb2 Acad8 Uqcc2 Mdh2 RGD1565157 Itm2c Pdcl3 Macrod1 Vegfb Parl Pkig Ppp1cb Pxmp2 Rab3a Cdc42 Spink8
Igfbp5 Ckm Phospho1 Rbpms Pla2g5 Stmn1 Tmem38a Tnfsf12 Dcxr Mrpl42 Mrpl41 Mcee H1f0 Prps1 Ran Rnpep Pklr Fkbp1a Cs Dhrs7c Prkar1a Rxrg Ndufv2 Amfr Map2k5
Rnf7 Efnb3 Nid2 Trappc5 Pabir1 Col6a1 S100a1 Ccl2 Csrp1 Fech Doc2g Plaat3 Copz1 Cox10 Phldb1 Slc25a4 Prdx2 Slpi Hopx Phpt1 Tnni3k Dstn Selenof Acaa2 Bmal1
Babam2 Tacr1 Psmd2 Puf60 Retreg1 Atp5po Atp5pb Echdc2 Fhl2 Hadh Rpl29 Ndufs7 Idh3g Bckdhb Tmem256 Ivd Actn2 Atp6v1c1 Cox5a Acadm Nme2 Sox18 Psma6 Lmcd1 Tpm2
Pcsk6 Faap24 Tfrc Perp Wls Psmc2 Hibadh Pmm2 Ubl4a Sephs2 Oxa1l Hsbp1 Acat1 Gabarap Rtn2 Hacd1 Sorbs2 Armcx3 Ndufa5 Mrpl15 Tspan3 Mtx2 Raly Mrps25 Ndufb8
Mrps23 Kcna2 Acta1 Cox7b Fh Banf1 Pgam1 C13h1orf115 Ephx2 Timm10 Sdhd Timm21 Mmp14 LOC690109 Ehd2 Nrep Me3 Slc35f5 Pdk1 Rbis Sparcl1 Bckdk Psme1 Calm3 Col5a3
Ibsp Inhbe Smim7 Ola1 Ndufa10l1 C1h19orf81 Bpgm Akr1b1 Hhatl Samm50 Alad Col4a5 Nptxr Mcrip2 Cmbl Atp5mc3 Sparc Ptgis Sert1 Neurl2 Ppp2ca Rangrf Ndufb7 Pccb Swi5
Sod2 Mapk6 Psmb3 Tmem14c Mrps28 Psmd13 Timm17a Tmem134 Mrpl11 Paqr6 Ndufs2 Nipsnap1 Gfm1 Cdv3l1 Atp5mc1 Luc7l2 Rab11b Tmem65 Cox17 Nlgn2 Mpc1 Sh3bgr Acads Cited4 Mrpl18
Smyd2 Alas2 Uxt Atp5f1c Tpm4 Cops6 Calm2 Pacc1 Cidea Mtch2 Bpnt1 Psma5 Acadvl Plxnd1 Cisd1 Cavin1 Ndufaf8 Alkbh3 Col6a3 Vdac2 Tle5 Bri3 Ppp1r18 Pmpca Arl6ip5
Sub1 Naxe Cfap20 Suclg1 Inha Sdhb Rpl12 Rtn1 Bsg Ndufb10 Vdac3 Cavin3 Rhoc Septin4 Cav1 Dhrs11 Mrpl27 Plpp7 Prph Mmp2 Sar1b Aldh6a1 Wdr83os Tcea3 Tpm1
Hnrnpk Akt1 Adora3 Mrpl28 Capn15 Slc2a4 Mgat3 Coq7 Ppp1r14c Araf Dlat Higd2a Mag Tmem147 Rps10 Hmga2 Ndufb5 Smpd1 Il16 Tbca Mrpl17 Csde1 Atic Psmd6 Adsl
Ltbp4 Atp5mc2 Psmb7 Echs1 Lynx1 Ctbp1 Bnip1 Tmem126a Cox14 Papss1 Gsta2 Etfb Ppp2r1b Cavin2 St3gal6 Napa Micos10 Itgb1bp2 Ctnnal1 Fads3 Dapk1 Pfdn1 Fabp4 Cd1d1 Agpat1
Srsf5 Ndufb11 Urod Apln Chst10
